Gene set: BD-98-TG79_10uM
Species: Homo sapiens
Database: Harmonizome dataset NIBR DRUG-seq U2OS MoA Box Gene Expression Profiles
Description: Dose=10uM, Glipizide, K(ATP) Channel Blockers targeting KCNJ11, ABCC8, ABCC9 (Novartis, 3478)
Link: https://pubchem.ncbi.nlm.nih.gov/compound/3478
Set type: drug perturbation
Association: gene-drug perturbation associations by differential expression of gene following drug perturbation
Measurement: gene expression by RNA-seq

Increased expression (69):
- MYL2 (myosin light chain 2)
- MT2A (metallothionein 2A)
- UQCR10 (ubiquinol-cytochrome c reductase, complex III subunit X)
- SCNN1A (sodium channel epithelial 1 subunit alpha)
- MT1E (metallothionein 1E)
- COX6A1 (cytochrome c oxidase subunit 6A1)
- TMSB10 (thymosin beta 10)
- NDUFS8 (NADH:ubiquinone oxidoreductase core subunit S8)
- RPS18 (ribosomal protein S18)
- GMPR (guanosine monophosphate reductase)
- NDUFB11 (NADH:ubiquinone oxidoreductase subunit B11)
- SPCS1 (signal peptidase complex subunit 1)
- SERPINE1 (serpin family E member 1)
- SPRR2D (small proline rich protein 2D)
- PSMA7 (proteasome 20S subunit alpha 7)
- BEX2 (brain expressed X-linked 2)
- FAU (FAU ubiquitin like and ribosomal protein S30 fusion)
- NNMT (nicotinamide N-methyltransferase)
- RPL35 (ribosomal protein L35)
- TRAPPC2L (trafficking protein particle complex subunit 2L)
- RPSA (ribosomal protein SA)
- PSMB3 (proteasome 20S subunit beta 3)
- SAA2 (serum amyloid A2)
- RPL11 (ribosomal protein L11)
- RNF181 (ring finger protein 181)
- RPL28 (ribosomal protein L28)
- OAZ1 (ornithine decarboxylase antizyme 1)
- HSPB1 (heat shock protein family B (small) member 1)
- SNRPD2 (small nuclear ribonucleoprotein D2 polypeptide)
- BLVRB (biliverdin reductase B)
- RPL7A (ribosomal protein L7a)
- PER1 (period circadian regulator 1)
- TUBB2A (tubulin beta 2A class IIa)
- ATP5IF1 (ATP synthase inhibitory factor subunit 1)
- KRT18 (keratin 18)
- PNLDC1 (PARN like ribonuclease domain containing exonuclease 1)
- ELOB (elongin B)
- CDC20 (cell division cycle 20)
- ECI1 (enoyl-CoA delta isomerase 1)
- RPL31 (ribosomal protein L31)
- TM9SF4 (transmembrane 9 superfamily member 4)
- NFKBIA (NFKB inhibitor alpha)
- TIMM8B (translocase of inner mitochondrial membrane 8 homolog B)
- CRYAB (crystallin alpha B)
- RPL19 (ribosomal protein L19)
- EEF1D (eukaryotic translation elongation factor 1 delta)
- ANXA2 (annexin A2)
- NACA (nascent polypeptide associated complex subunit alpha)
- RPL36A-HNRNPH2 (RPL36A-HNRNPH2 readthrough)
- RPL13A (ribosomal protein L13a)
- RPS5 (ribosomal protein S5)
- WDR13 (WD repeat domain 13)
- GSTO1 (glutathione S-transferase omega 1)
- CLPTM1L (CLPTM1 like)
- RPL23 (ribosomal protein L23)
- RPS25 (ribosomal protein S25)
- DDIT4 (DNA damage inducible transcript 4)
- GADD45GIP1 (GADD45G interacting protein 1)
- BAX (BCL2 associated X, apoptosis regulator)
- ATP5ME (ATP synthase membrane subunit e)
- RPS2 (ribosomal protein S2)
- LDHB (lactate dehydrogenase B)
- NOP56 (NOP56 ribonucleoprotein)
- RPL30 (ribosomal protein L30)
- NDUFS6 (NADH:ubiquinone oxidoreductase subunit S6)
- YWHAB (tyrosine 3-monooxygenase/tryptophan 5-monooxygenase activation protein beta)
- RPL15 (ribosomal protein L15)
- NDUFB9 (NADH:ubiquinone oxidoreductase subunit B9)
- S100A9 (S100 calcium binding protein A9)

Decreased expression (17):
- KRT17 (keratin 17)
- CLU (clusterin)
- POTEF (POTE ankyrin domain family member F)
- VPS72 (vacuolar protein sorting 72 homolog)
- PPP2R1A (protein phosphatase 2 scaffold subunit Aalpha)
- ESYT1 (extended synaptotagmin 1)
- CPA4 (carboxypeptidase A4)
- PPM1G (protein phosphatase, Mg2+/Mn2+ dependent 1G)
- ATP6V0C (ATPase H+ transporting V0 subunit c)
- EEF2 (eukaryotic translation elongation factor 2)
- CKAP5 (cytoskeleton associated protein 5)
- UBL4A (ubiquitin like 4A)
- DYSF (dysferlin)
- PDLIM1 (PDZ and LIM domain 1)
- PHGDH (phosphoglycerate dehydrogenase)
- SPARC (secreted protein acidic and cysteine rich)
- WNT10A (Wnt family member 10A)
